Organism: Homo sapiens
Source: Enrichr library LINCS L1000 Chem Pert
Set type: genes differentially expressed after treatment with a drug or compound
Resource: https://clue.io/

Up-regulated or higher (70):
- ATF3 (activating transcription factor 3)
- SH3BP5 (SH3 domain binding protein 5)
- DPP4 (dipeptidyl peptidase 4)
- TNFAIP3 (TNF alpha induced protein 3)
- GADD45B (growth arrest and DNA damage inducible beta)
- EFNA1 (ephrin A1)
- NUPR1 (nuclear protein 1, transcriptional regulator)
- EDN1 (endothelin 1)
- CDKN1B (cyclin dependent kinase inhibitor 1B)
- TMSB15A (thymosin beta 15A)
- CLEC2B (C-type lectin domain family 2 member B)
- CXCL8 (C-X-C motif chemokine ligand 8)
- GPNMB (glycoprotein nmb)
- ID2 (inhibitor of DNA binding 2)
- SIK1 (salt inducible kinase 1)
- ZFP36 (ZFP36 zinc finger CCCH-type)
- IGFBP5 (insulin like growth factor binding protein 5)
- HBB (hemoglobin subunit beta)
- PMAIP1 (phorbol-12-myristate-13-acetate-induced protein 1)
- CEBPD (CCAAT enhancer binding protein delta)
- CLDN3 (claudin 3)
- MOXD1 (monooxygenase DBH like 1)
- S100A8 (S100 calcium binding protein A8)
- CDH1 (cadherin 1)
- DAPK1 (death associated protein kinase 1)
- NR4A2 (nuclear receptor subfamily 4 group A member 2)
- DDIT4 (DNA damage inducible transcript 4)
- IFRD1 (interferon related developmental regulator 1)
- SCYL3 (SCY1 like pseudokinase 3)
- CXCL14 (C-X-C motif chemokine ligand 14)
- PDE4B (phosphodiesterase 4B)
- RGS2 (regulator of G protein signaling 2)
- HES1 (hes family bHLH transcription factor 1)
- COL14A1 (collagen type XIV alpha 1 chain)
- ZBTB18 (zinc finger and BTB domain containing 18)
- DOK5 (docking protein 5)
- NEDD9 (neural precursor cell expressed, developmentally down-regulated 9)
- NFIL3 (nuclear factor, interleukin 3 regulated)
- BEX3 (brain expressed X-linked 3)
- HLA-DQA1 (major histocompatibility complex, class II, DQ alpha 1)
- DUSP1 (dual specificity phosphatase 1)
- MGP (matrix Gla protein)
- TWIST1 (twist family bHLH transcription factor 1)
- BHLHE40 (basic helix-loop-helix family member e40)
- SOX4 (SRY-box transcription factor 4)
- H1-10 (H1.10 linker histone)
- MEF2C (myocyte enhancer factor 2C)
- DEPP1 (DEPP autophagy regulator 1)
- FBLN2 (fibulin 2)
- PTP4A3 (protein tyrosine phosphatase 4A3)
- CELF2 (CUGBP Elav-like family member 2)
- GEM (GTP binding protein overexpressed in skeletal muscle)
- PLAC8 (placenta associated 8)
- GADD45A (growth arrest and DNA damage inducible alpha)
- ICAM1 (intercellular adhesion molecule 1)
- GDF15 (growth differentiation factor 15)
- TPD52 (tumor protein D52)
- ENC1 (ectodermal-neural cortex 1)
- PEG10 (paternally expressed 10)
- EFNB2 (ephrin B2)
- TSC22D3 (TSC22 domain family member 3)
- ST6GALNAC5 (ST6 N-acetylgalactosaminide alpha-2,6-sialyltransferase 5)
- TXNIP (thioredoxin interacting protein)
- CDKN1A (cyclin dependent kinase inhibitor 1A)
- FHL1 (four and a half LIM domains 1)
- NFKBIA (NFKB inhibitor alpha)
- CHI3L1 (chitinase 3 like 1)
- TCTA (T cell leukemia translocation altered)
- FGF13 (fibroblast growth factor 13)
- PIN1 (peptidylprolyl cis/trans isomerase, NIMA-interacting 1)

Down-regulated or lower (48):
ABCC5 ADAM28 ANPEP ASPH ATF5 CD74 CDC25A CEMIP2 CLU COL4A5 CRIP1 CST7 CTSB CXCL13 DICER1 DNAJC12 DUSP6 EFHD2 FASTKD5 FZD7 HMGA2 HTATIP2 ITGAV KRT23 KYNU
LXN LYN MAT2A MICAL2 MIR22HG MMP9 MT1F NAT1 NTS PDGFA RIN2 RRS1 SELENOP SERPINB3 SGPL1 SIRPA SLC1A1 SLC22A4 SLC30A1 SMAD3 TMEM41B TNS3 UGDH

Gene list: LJP006 HME1 3H-lapatinib-10
